Gene list: LJP007 A549 24H-NVP-BGT226-0.12
Species: Homo sapiens
Database: Enrichr library LINCS L1000 Chem Pert
Set type: genes differentially expressed after treatment with a drug or compound
Resource: https://clue.io/

Up-regulated or higher (43):
- ABCG1 (ATP binding cassette subfamily G member 1)
- AMDHD2 (amidohydrolase domain containing 2)
- AMOTL2 (angiomotin like 2)
- BCAM (basal cell adhesion molecule (Lutheran blood group))
- CD55 (CD55 molecule (Cromer blood group))
- DKK3 (dickkopf Wnt signaling pathway inhibitor 3)
- DUSP3 (dual specificity phosphatase 3)
- DUSP4 (dual specificity phosphatase 4)
- EDNRA (endothelin receptor type A)
- EGFR (epidermal growth factor receptor)
- EPAS1 (endothelial PAS domain protein 1)
- F13A1 (coagulation factor XIII A chain)
- FBLN1 (fibulin 1)
- FOSB (FosB proto-oncogene, AP-1 transcription factor subunit)
- FOXO4 (forkhead box O4)
- GADD45B (growth arrest and DNA damage inducible beta)
- GALC (galactosylceramidase)
- GAS6 (growth arrest specific 6)
- GATAD1 (GATA zinc finger domain containing 1)
- GLS (glutaminase)
- H2AC25 (H2A clustered histone 25)
- ITGBL1 (integrin subunit beta like 1)
- LAMC2 (laminin subunit gamma 2)
- LDOC1 (LDOC1 regulator of NFKB signaling)
- LETMD1 (LETM1 domain containing 1)
- MAN2A1 (mannosidase alpha class 2A member 1)
- ORAI3 (ORAI calcium release-activated calcium modulator 3)
- PBXIP1 (PBX homeobox interacting protein 1)
- PLAU (plasminogen activator, urokinase)
- PPL (periplakin)
- PXDC1 (PX domain containing 1)
- RNF167 (ring finger protein 167)
- SIK1 (salt inducible kinase 1)
- SNHG32 (small nucleolar RNA host gene 32)
- SORBS3 (sorbin and SH3 domain containing 3)
- SOX4 (SRY-box transcription factor 4)
- SPATA20 (spermatogenesis associated 20)
- STX1A (syntaxin 1A)
- TM4SF1 (transmembrane 4 L six family member 1)
- TSC22D3 (TSC22 domain family member 3)
- TXNIP (thioredoxin interacting protein)
- YPEL5 (yippee like 5)
- ZFP36L2 (ZFP36 like 2 zinc finger CCCH-type)

Down-regulated or lower (62):
RFC2, ASF1B, RFC5, EIF4EBP1, ZWINT, LSM3, GINS2, RFC3, LTF, TK1, PCLAF, FOXM1, PLAC8, OIP5, SUV39H1, CCND3, NQO1, BLNK, MCM5, DSCC1, ID1, CDK1, TCL1A, EXO1, SORD,
PPIF, RBP1, MCM4, DHFR, RFC4, MCM10, CSE1L, BUB1, DTL, BRCA1, SKP2, CDC25A, NEIL3, EIF1AX, KIF14, MKI67, RAD51, RAD54B, CKS2, MCAM, TYMS, PRKAR2B, MYCBP, CDC6, ESR1,
TRIP13, PHGDH, NEK2, FEN1, AURKB, NAT1, POLE2, GCLM, TRIM2, COL1A1, NCAPG2, CHAF1A
